Set: CEACAM6
Species: Homo sapiens
Database: Harmonizome dataset LINCS L1000 CMAP CRISPR Knockout Consensus Signatures
Description: carcinoembryonic antigen-related cell adhesion molecule 6 (non-specific cross reacting antigen). This gene encodes a protein that belongs to the carcinoembryonic antigen (CEA) family whose members are glycosyl phosphatidyl inositol (GPI) anchored cell surface glycoproteins. Members of this family play a role in cell adhesion and are widely used as tumor markers in serum immunoassay determinations of carcinoma. This gene affects the sensitivity of tumor cells to adenovirus infection. The protein encoded by this gene acts as a receptor for adherent-invasive E. coli adhesion to the surface of ileal epithelial cells in patients with Crohn's disease. This gene is clustered with genes and pseudogenes of the cell adhesion molecules subgroup of the CEA family on chromosome 19. [provided by RefSeq, Apr 2014] (NCBI Entrez Gene Database, 4680)
Link: https://ncbi.nlm.nih.gov/gene/4680
Set type: gene perturbation
Association: gene-gene associations by differential expression of gene A following perturbation of gene B
Measurement: gene expression by L1000 assay

Increased expression (250):
SERPINF1, LYZ, RPS4Y1, CPVL, TMEM158, TSPYL5, PCP4, CST3, BIRC5, USP13, RARRES1, CXCL9, NME4, PLN, NUCKS1, GTPBP8, TMT1A, PRMT1, KIF20A, PTK2, ARID4A, NELL2, PRR7, RNASE6, NT5DC2,
COPS7A, LMNB1, ENO2, CCL19, RPA3, FABP7, USP7, CCNA2, IDH2, TRIB2, MAD2L1, LYN, NR2F2, OBSL1, LGALS13, APOC1, ADISSP, OIP5, NMU, PAN2, FGL2, DGKZ, ZDHHC4, PTGS2, PDLIM3,
DCXR, POLR2I, CXCL12, CLEC10A, TRMT5, PPP1R2, CIRBP, ALDOA, OLFM1, SUB1, TSPAN4, DUT, GCHFR, AKR7A2, UBP1, MS4A6A, SLC5A6, UBE2S, NRGN, IGSF6, GZMK, CNN1, PRKD3, NIPSNAP2, CCNB2,
TBC1D9, SDC2, MGP, ITGAE, RGS10, PDE8B, DES, BTBD1, FLOT2, SVIL, GTSE1, H1-10, DHRS3, PBX1, CDC42EP3, GYG1, FHL1, FAM171A1, DLGAP5, PHB2, PPP1CB, CBX6, ID1, PDLIM7, MYBL2,
RNASEH2A, UCP2, CCNF, KRT7, ANXA6, RAD23B, DPYSL3, FCER1A, PRPS2, PTDSS1, KIF18B, MARCHF1, CRIP2, FADS1, CSPG5, ADCY3, SLC37A4, FASN, SEZ6L2, THYN1, NEK2, GINS1, EHBP1L1, BCL11A, LXN,
ALCAM, TBC1D16, LRRC47, G3BP2, KIF14, CADPS2, EOGT, GNG10, RBM3, HMGN2, NANS, RNPS1, PLEKHF2, CD302, USP1, EFNB3, CLEC4A, HS2ST1, ADORA2B, ZNF274, NR2F1, PRKCB, AP2M1, KLHDC3, FZD6,
FPR1, FBL, ELOVL6, HAT1, SLC25A11, CLEC7A, HLA-DPA1, NFIB, CD2, HAUS4, LBR, CD300A, PEG3, FOXM1, HSPA14, PIMREG, CPE, FXYD6, ACTN1, BUB1, PSRC1, SEC23A, FGR, IFRD2, PDIA3,
MYCL, HMMR, CD4, MAGEF1, CCR5, TRIM28, TMED3, TADA3, MMP12, HADHA, MRPL12, LSM6, PAFAH1B3, MCUB, GNG4, THEM6, PSCA, LSM2, CTSH, CEP15, PCSK1N, FBXO5, MEIS2, MYH11, COQ2,
SMARCD2, EFHD2, IDO1, PAK1, TNC, TLE2, ZNF266, RAD54B, GNAO1, DHCR7, CHST2, LOXL1, PRKACB, GPD1L, PRIM1, KIF15, COPS4, C7, PRC1, PRKAR2B, SUSD4, KDM5D, DNASE1L3, UBA2, NXT1,
GNPTAB, EMC9, DEPDC1, GNAI2, CDC7, TMEM204, TEAD4, SORD, CDCA3, HNRNPA3, TAGLN, ADAMDEC1, FAIM, NIBAN1, SKIC8, THAP7, TSEN34, H2AX, TNNT1, HMBS, CHI3L1, ADAM28, SV2A, MBOAT7, ATP6V0E2

Decreased expression (250):
IFI27, IFI6, ISG15, MX1, IFI44L, IFIT1, TUBB2A, PLAAT3, HMOX1, SERPINB2, IFIT3, XIC, HSPA1A, KLK10, RSAD2, KRT14, WASHC4, IRF7, GNAI1, SCGB2A2, CXCL8, H2AC6, CHAC1, HERC6, IFI44,
DSP, OAS3, OAS2, CRYAB, CDKN1A, RIGI, NEAT1, SCGB1D2, SSBP2, KLK11, TRIM22, TIPARP, S100A11, F2RL1, GULP1, DEFB1, CXCL2, ASS1, SPRR2B, CRCT1, ATF3, MZB1, PERP, OAS1, RELB,
S100A14, SAMD9, KRT16, UPP1, KLK6, ECM1, FKBP11, UBE2L6, ISG20, HSPA2, RHCG, KRT6A, IRF9, AOC1, OASL, CCNG2, H2BC5, SPRR1B, IFIH1, AHNAK2, EGR1, CA12, SPINK1, HOPX, H2BC12,
KLK5, AREG, FABP5, ADM, MAP7, CASP7, BPGM, IFITM1, EFHD1, DNAJB2, PCK1, CTSL, TFPI2, STAT1, CA2, OGT, CD9, ADIRF, TTC39A, TUBB2B, SPINK2, S100A10, RFTN1, KLF6, AKR1B10,
BTG1, KRT1, DSG1, USP18, SP110, SFN, CALML3, ABCA8, SCEL, SLC1A1, LAMA3, EFNA1, XBP1, CTSA, PRSS3, CEACAM6, IGF2R, S100A7, TAP1, LAMC2, XPO7, PTHLH, VPREB1, EMP1, TMEM140,
MCL1, DDIT3, HSPB8, KLK13, RAPGEF2, ARHGEF2, DDX60, NAT1, ADAR, PDZK1IP1, WNK1, IFIT2, SLC2A6, PDGFD, CTSV, FMOD, IGFBP6, GPRC5A, JUP, SERPINB1, HERC5, MT1X, IFI35, ZFP36, TNFRSF10B,
SPRR1A, BST2, PHF11, CTH, GLRX, ABHD4, PRRG1, GCNT3, PI3, OGA, HBP1, TGM1, INHBA, TMEM100, PLAU, DSG3, CNOT4, INPP4B, ASPA, MAP4K4, KRT6B, CERS2, IL1A, RAB9A, GJA1,
HBEGF, LPAR1, TPD52, KIF13B, SPAG9, MVP, GRN, AFF1, CLDND1, CXCL14, SLC30A1, GPR137B, SQSTM1, MLLT11, PSEN1, LGALS4, DNAJB9, DUSP10, CARMIL1, MKLN1, CXCL5, PSMB9, IGLL1, VNN1, UGT8,
GADD45A, MYO1B, FGFR1, ABLIM1, LAT2, ELL2, HERPUD1, UCHL1, HLA-B, RRAGD, GOLM1, OSR2, NT5E, PCSK5, NUDT9, STK26, WASL, FNDC3B, SWAP70, PSAT1, EGR3, CTNNA1, PFKFB3, TSPAN8, USP6NL,
AHNAK, ITGA6, XAF1, JMJD6, TUFT1, SERPINB4, SLC12A2, PARP12, CXCL3, ARHGEF7, TMBIM1, LAMP1, OPTN, TJP2, MGLL, FZD5, HOXB7, CASP2, HSPA4L, PRKD2, PLAAT4, BIK, POU2AF1, CD55, TPST2
